Organism: Homo sapiens
Source: Enrichr library RNAseq Automatic GEO Signatures Human
Set type: genes differentially expressed between conditions of a GEO RNA-seq study

Up-regulated or higher (250):
ABCA12, ABCA7, ABCC2, ACOX2, ACSF2, ACSL5, ACTL10, ACY1, ADAM15, ADAM21, ADAM8, ADAMTSL4, ALDH1A3, ALDH3B1, ANGPTL4, AOX1, AP003419.11, APOL1, APOL2, APOL3, APOL6, ARAP3, ASAP2, ASS1, ATP8A2,
AVPI1, B3GNT3, B4GALT1, BATF2, BCL9L, BHLHE40, C1QTNF6, CASP1, CASP4, CCND3, CCNO, CD14, CD68, CD82, CDC42EP1, CDC42EP2, CDC42EP4, CFB, CFI, CHI3L2, CHST6, CLCF1, CLDN4, CLDN7, CLMN,
COL4A6, CORO1A, CRCT1, CSGALNACT1, CTNNAL1, CTSS, CYB561D2, CYSRT1, DDI2, DDX60, DDX60L, DHX58, DUSP6, EFNB1, EHF, ELF3, ELK1, EMP1, EMP3, EPHB3, EPS8L1, ERBB3, ERCC1, ETV4, ETV5,
ETV7, FADS1, FADS2, FAM110C, FAM167A, FHOD1, FUT3, GBP3, GDPD3, GJA5, GJB5, GLRX, GPRC5A, GRAMD1B, GRAMD2A, GRHL1, GSDMA, HERC5, HES7, HEXIM1, HHAT, HLA-DMA, HMGA1, HSH2D, IFI16,
IFI35, IFI44, IFI44L, IFIT2, IFIT3, IFITM1, IL1RN, IL20RB, IL4R, IQSEC2, IRF1, IRF2BPL, ISG20, ITGA3, ITGB4, ITPKC, ITPR3, JADE2, KCNB2, KCNN4, KRT15, KRT18, KRT18P11, KRT18P36, KRT18P64,
KRT81, KRT85, KRT86, KRT87P, LAT2, LGALS9, LIF, LIPH, LRG1, LTBP3, LY75, MAFF, MELTF, MGST1, MKNK2, MLKL, MLPH, MROH6, MST1R, MT1E, MT2A, MX2, NCEH1, NIPAL1, NNMT,
OAS2, OASL, OCLN, ODAPH, P2RY2, PAK6, PARP14, PCDHGC3, PDZK1IP1, PHYHIP, PIK3R3, PLAU, PLAUR, PLEC, PLEKHA4, PLEKHA6, PLEKHN1, PLK3, PML, POLM, PROM2, PRR15, PRR15L, PSMB10, PSME2,
PTAFR, PTGES, PXN, RAB19, RAET1E, RAET1G, RAP2B, RHOF, RILP, RNF213, ROBO1, RP11-468E2.1, RPL12P14, RSAD2, RTP4, S100A13, S100A14, S100A2, S100A6, S100A9, SAA1, SAA2, SAA2-SAA4, SACK1A, SACK1E,
SAMD14, SAMD9L, SAT1, SDC4, SDCBP2, SELENBP1, SEPTIN9, SERPINB1, SERPINB8, SFN, SH3BP1, SH3TC2, SHC1, SIRPA, SIRPB2, SLC15A3, SLC16A13, SLC16A2, SLC16A5, SLC1A3, SLC37A2, SLCO3A1, SLFN12, SMAD3, SP110,
SP6, SQOR, SRPX2, STAT6, STING1, STRA6, TFAP2A, TLCD1, TMEM154, TNFSF10, TNFSF15, TRANK1, TRIM22, TRIOBP, TYMP, UBA7, UBALD2, UBE2L6, UBXN8, UNC93B1, UPP1, VDR, VWA5A, XAF1, ZMYND8

Down-regulated or lower (250):
TNMD, TNIK, IRS2, ALPK2, CCN2, HSPB3, SPOP, HEPH, MSRB3, MAT1A, CTD-2550O8.5, HELZ, TSPAN8, TGFB2, FAT4, ST6GALNAC3, TNNT2, ERRFI1, MYLK, MCAM, PLK2, AC011043.1, SEMA5A, RUSC2, IL31RA,
NEXN, SORBS1, ANKRD1, RPE65, MYL9, PCDH7, INTS9, INHBA, OR52K3P, DST, CCN1, SCARA3, KLHL30, STC2, CYFIP2, EXT1, RIC3, CAMSAP2, PCDHA12, ITGB3, SRGN, FRMD7, CSPG4, IDH2, TMOD1,
CHSY3, FNIP2, DNAH12, FAM124A, ATXN1, BDNF, DIXDC1, PLEKHO1, THBS1, ALDOB, SAMD4A, GIPC3, KRT25, IGSF21, NR2F2, EGF, IFFO2, TPST2, ARID5B, DIRC3, NABP1, CSRP1, TRIM45, TMEM158, IGFBP5,
TMEM237, SPOCD1, DPEP2, CHRM3, AOPEP, MAB21L4, LCP1, INMT, CDH13, AP000304.12, LRRC49, PCSK5, LYLDT1, SGK1, RPS15AP9, GLYATL1P1, NUAK1, FILIP1L, FN1, FLNA, RP11-336N8.4, CHI3L1, ITGA1, RNF168, DISC1,
CALB2, SIPA1L2, TLN2, SDC2, FAM47E-STBD1, NREP, GKN2, PPP1R3B, SCHIP1, TLL1, LSM11, EDN1, RTL3, LIMA1, CSN1S1, THRB, TGFB1I1, TTPAL, TUFT1, KLHL23, PALLD, TMCC2, GPC3, MGAM, MATN3,
RP11-766F14.2, LMOD1, PDGFB, NCKAP1L, IGF1, SRF, PID1, KDM6A, RP11-740C1.2, CFL2, GBP1, AL513122.2, IGFBP7, INSL4, POPDC1, IL18RAP, FBLIM1, COX20, PTGS2, CALD1, GPR183, GALNT18, TTC3, VIM, PTPN5,
REEP1, DUSP5, ACTBP6, HSPA2, OLAH, NAV2, RUBCNL, FAXDC2, GLYATL1, FERMT2, NRG1, ITGA5, PFKFB3, PRUNE2, GBP2, ADAM19, PTGER4, LTBP1, ACTG2, PDK4, TMEM45A, BAMBI, PPARGC1A, ACTC1, TPM1,
PRSS12, PALM2AKAP2, COL4A1, PRKACB, TNC, CLSTN2, COL15A1, SH3BGRL2, NPPB, ANKRD34B, SYNPO2, CCN3, CCDC190, BMP2, SHROOM3, RUNDC1, HSD17B6, FST, GPRC6A, GNAO1, ANLN, HACD1, TAGLN, TIMP3, NEURL1B,
PRR5L, SERTAD4, CHRNB1, RBPMS, AMPH, CREB5, PLN, ARHGAP6, GLIPR1, AQP3, MAGI1, ADD2, P3H2, FRG2B, FRG2, AKR1C3, KCNMB1, LPP, MYL7, TLR4, SH3RF2, OACYLP, GARIN1B, ACOX3, GCNT4,
ADAMTS1, ALDH1B1, MAFB, FGF1, TLR2, DIAPH3, NUPR1, HAS3, ACTA2, RP13-128O4.3, GASK1B, TPM2, COL8A1, PALMD, GATM, FZD5, SLC6A2, PCSK7, CRIM1, CAPN13, PLOD2, HEG1, PTPRN, ACTG1, JAG1

Gene set: Mrtf Activates Tead-Yap Target GSE89182 2
Study: GSE89182
